# cefsulodin-4148

Organism: Homo sapiens
Source: Harmonizome dataset CMAP Signatures of Differentially Expressed Genes for Small Molecules
Set type: small molecule perturbation
Association: gene-small molecule associations by differential expression of gene following small molecule perturbation
Measurement: gene expression by microarray

Increased expression (100):
CFI, MID1, YPEL1, PLP1, RUNX1, WNT2, ZZEF1, AMACR, KCNH6, EFNA5, TNXB, GNMT, AGXT, TTPA, LMO1, TECPR2, ITIH5, CCNP, KLF12, CD300A, EDNRA, CYRIA, TERT, ZNF222, IGL,
MUC8, XRCC2, SNX29, KCNJ8, NFKBIB, GYPB, IL36R, IFNA10, C6, PEG10, CD84, CLTA, DRD1, RUNX1T1, EDN1, FBXO40, SERPINB13, HAO2, SLC5A1, CPEB1, FZD5, ZC2HC1C, ERG28, KRT4, KLHL24,
AQP3, CYP1B1, PAX5, KANK1, SWAP70, NFKB2, CEP295, SLC30A3, TRIO, FGB, AAGAB, PGR, DKFZP434C153, SAG, MAP3K13, NPAS3, C1orf54, SCARF1, KRT37, TRPC6, KIAA0408, BRF1, SYNJ2, CFAP69, BRINP2,
PKNOX1, MTMR7, DRD2, EFR3B, MAPRE2, MYBPH, RBFA, STOML1, CPN2, TUBA4B, BMP8A, PPFIBP2, CTBP2, CYP27A1, ACP3, MED18, VAMP5, RABGAP1, MTSS1, DMPK, CAV3, H4C6, TBCD, JCAD, BTN3A1

Decreased expression (100):
- ABCA7 (ATP binding cassette subfamily A member 7)
- ACKR5 (atypical chemokine receptor 5)
- ACTL8 (actin like 8)
- ANXA2P3 (annexin A2 pseudogene 3)
- AP1S1 (adaptor related protein complex 1 subunit sigma 1)
- ATAD3A (ATPase family AAA domain containing 3A)
- ATP8B2 (ATPase phospholipid transporting 8B2)
- BMP4 (bone morphogenetic protein 4)
- CBX8 (chromobox 8)
- CD82 (CD82 molecule)
- CD8A (CD8 subunit alpha)
- CDC42EP1 (CDC42 effector protein 1)
- CDHR2 (cadherin related family member 2)
- CDK18 (cyclin dependent kinase 18)
- CENPT (centromere protein T)
- CIRSR (corepressor of RBPJ and splicing regulator)
- CLK1 (CDC like kinase 1)
- CLSPN (claspin)
- CORO7 (coronin 7)
- CORT (cortistatin)
- CPB1 (carboxypeptidase B1)
- CXXC4 (CXXC finger protein 4)
- DBF4B (DBF4B-CDC7 kinase regulatory subunit)
- DCAF4 (DDB1 and CUL4 associated factor 4)
- DFFB (DNA fragmentation factor subunit beta)
- DNAJC17 (DnaJ heat shock protein family (Hsp40) member C17)
- EMSY (EMSY transcriptional repressor, BRCA2 interacting)
- ERN2 (endoplasmic reticulum to nucleus signaling 2)
- EXD3 (exonuclease 3'-5' domain containing 3)
- FAM110B (family with sequence similarity 110 member B)
- FGD1 (FYVE, RhoGEF and PH domain containing 1)
- FMOD (fibromodulin)
- FRMD1 (FERM domain containing 1)
- GATA4 (GATA binding protein 4)
- GNA14 (G protein subunit alpha 14)
- GNG3 (G protein subunit gamma 3)
- GTF2I (general transcription factor IIi)
- H2AC16 (H2A clustered histone 16)
- HAAO (3-hydroxyanthranilate 3,4-dioxygenase)
- HMOX1 (heme oxygenase 1)
- HNRNPA3P1 (heterogeneous nuclear ribonucleoprotein A3 pseudogene 1)
- HPN (hepsin)
- IFI6 (interferon alpha inducible protein 6)
- IL1RAPL2 (interleukin 1 receptor accessory protein like 2)
- KLF3 (KLF transcription factor 3)
- KREMEN2 (kringle containing transmembrane protein 2)
- KRT8P12 (keratin 8 pseudogene 12)
- LSM14B (LSM family member 14B)
- LY6G6C (lymphocyte antigen 6 family member G6C)
- LZTS3 (leucine zipper tumor suppressor family member 3)
- MADCAM1 (mucosal vascular addressin cell adhesion molecule 1)
- MCOLN1 (mucolipin TRP cation channel 1)
- MDM4 (MDM4 regulator of p53)
- MMP3 (matrix metallopeptidase 3)
- MYO1F (myosin IF)
- NBEAL2 (neurobeachin like 2)
- NDOR1 (NADPH dependent diflavin oxidoreductase 1)
- NLRX1 (NLR family member X1)
- NPIPB3 (nuclear pore complex interacting protein family member B3)
- NT5E (5'-nucleotidase ecto)
- ODAD2 (outer dynein arm docking complex subunit 2)
- PDZRN3 (PDZ domain containing ring finger 3)
- PLCD1 (phospholipase C delta 1)
- PLEKHA6 (pleckstrin homology domain containing A6)
- PLEKHO2 (pleckstrin homology domain containing O2)
- POLL (DNA polymerase lambda)
- PRF1 (perforin 1)
- PSG4 (pregnancy specific beta-1-glycoprotein 4)
- RAB3IL1 (RAB3A interacting protein like 1)
- RAB5B (RAB5B, member RAS oncogene family)
- RHBG (Rh family B glycoprotein)
- RIGI (RNA sensor RIG-I)
- RIPK1 (receptor interacting serine/threonine kinase 1)
- RNF208 (ring finger protein 208)
- RNF39 (ring finger protein 39)
- ROBO3 (roundabout guidance receptor 3)
- SCG2 (secretogranin II)
- SCML2 (Scm polycomb group protein like 2)
- SHARPIN (SHANK associated RH domain interactor)
- SLC9A5 (solute carrier family 9 member A5)
- SNTA1 (syntrophin alpha 1)
- SOX12 (SRY-box transcription factor 12)
- SP1 (Sp1 transcription factor)
- SPRY1 (sprouty RTK signaling antagonist 1)
- TBC1D19 (TBC1 domain family member 19)
- TEAD3 (TEA domain transcription factor 3)
- TGFB1I1 (transforming growth factor beta 1 induced transcript 1)
- TMEM158 (transmembrane protein 158)
- TOP6BL (TOP6B like initiator of meiotic double strand breaks)
- TRPM2 (transient receptor potential cation channel subfamily M member 2)
- TUBA3D (tubulin alpha 3d)
- UPK2 (uroplakin 2)
- WDR25 (WD repeat domain 25)
- WDR62 (WD repeat domain 62)
- XYLT2 (xylosyltransferase 2)
- YIPF3 (Yip1 domain family member 3)
- ZNF324 (zinc finger protein 324)
- ZNF532 (zinc finger protein 532)
- ZNF665 (zinc finger protein 665)
- ZW10 (zw10 kinetochore protein)
